Organism: Homo sapiens
Source: Enrichr library RummaGEO DrugPerturbations 2025
Set type: genes differentially expressed after treatment with a drug or compound
Resource: https://rummageo.com/

Up-regulated or higher (922):
PYDC5, PSMF1, CDC25C, EIF3B, ABLIM2, RFXANK, ANKFY1, ZC3HC1, CORO2A, ROGDI, CPNE2, SLC25A4, ASB13, BSG, C1D, AIFM1, ATP6V0D1, PLEKHH2, VPS25, DHX37, UNC119, ITPK1, ACSF2, NTHL1, CEP152,
ETNK2, ASS1, FRMD8, SYNGR1, TBCD, EFNA4, PYM1, PRPF31, RPS28, RAP1GAP2, TAF6, TLN1, SMG9, PIMREG, TIMM44, WBP1L, MYLK2, NEIL3, ZNF385A, RACK1, PLK1, RNFT2, USB1, TMEM120A, PRR11,
NAT10, DDX11, UBAC1, DDX56, AFG3L2, BCAT2, UBXN1, UMPS, SEL1L3, THAP7, HAUS7, RNF4, BCKDHA, CLTCL1, NOL6, PSKH1, DEPDC5, CKAP5, CIB1, PRSS37, ZCCHC8, PIDD1, ATP13A1, PIF1, RAB11FIP4,
DRC3, SEC61A1, ASXL1, SRGAP2, SLC20A2, PPP2R3B, FAM53C, NAXD, RPS6KA1, GINS3, LMAN2, GLB1L2, GYS1, UHRF1, KLK5, LSM10, TRIM28, TP73, PLEKHB2, FBXW4, MPP2, HYAL3, IGSF3, NHP2, EPS15L1,
NCS1, NTMT1, PRMT7, RBM28, USP32, GINS2, NCKIPSD, PLSCR3, SOX8, PPME1, CTDSPL, MGAT5, BAZ1B, BAG6, PLEKHG3, SEMA5A, CDH24, CXXC1, TUBA1B, FBXO42, NOSIP, KAZN, FBLN1, MRPL37, PIAS4,
SGSM1, TMEM175, MRPS2, GBA2, ADAT1, DMBX1, PRR5, CPAP, FOXM1, FGFR1, MTX1, SUPT20H, SPOCD1, YARS1, TAC4, RAPGEF1, KIF18B, TEX261, INTS1, P4HA2, SAMM50, RNPS1, DDX23, ICMT, HDLBP,
MYBL2, APOBEC3B, ADISSP, TUB, RAD54L, ARL6IP4, IDH3G, GNB2, SHCBP1, NUDCD3, KRT26, OR2T7, TNNT1, MICALL2, RET, COL9A1, RABL6, CDCA3, CDCA5, ASMTL, SMG6, GSTT2B, NEK2, ADAMTSL2, PRPSAP1,
HAUS8, ZBED4, NDOR1, SLC12A7, LMX1B, EIF3K, PARP1, SKOR1, RHNO1, DNM1, KPNA2, LDLRAP1, TCOF1, MRC2, MPPE1, DDA1, KSR1, PPIL2, ADD1, FDXR, FKBP15, PSMB4, DHDDS, SRP68, RORA,
GNAO1, PTGES2, ZNF598, CDC20, SRPRA, DCXR, FXYD6-FXYD2, QRICH2, XYLT2, WNK2, GALNT12, MUL1, ASIC1, ERBB3, CTDP1, TRIOBP, APEH, CSK, RUSC1, GRIK5, PXDN, CCT5, LEMD2, CCDC136, CABYR,
NPTXR, TAB1, LAMA4, PTDSS2, IMMT, ELAC2, CRTC3, INPP5K, BRCA1, SMG5, RCC1L, SCYL1, PIEZO1, HMCES, SSU72, SACK1D, SERF2, ECHS1, UNC45B, EPHB2, NUP210, PSMB3, FAM193B, SLC35A4, PPP4C,
MORC2, RFT1, USP5, CNDP2, TPST1, MCM10, LGI3, MYZAP, AMOTL1, PRDX2, GTSE1, CALM3, SRRM1, EEFSEC, MGMT, CAMK2G, PRPF6, MCM7, EHMT2, MEIOSIN, YBX1, AEN, BLM, ERCC6L, DSN1,
CACNA2D2, GPRASP2, TK1, PRMT1, MED27, DDX49, NRM, MBD1, NAGA, TICRR, MLF2, TIMELESS, PIGG, TSPAN9, LONP1, AIMP2, ADAM11, CTNNBIP1, R3HCC1, NUDT1, ILRUN, POLDIP2, MTBP, MEPCE, UCP2,
ACTR1A, CTNNBL1, MTOR, EME1, MT1G, CRAT, PRNP, NOMO2, RPS6KA2, PGAM4, CDC42EP5, MYO15B, RASSF3, TUBG1, PF4, DDX39A, LMAN1L, CTNNA1, EXOSC1, EIF4EBP1, NEURL1B, ZMYND15, RAB3B, PFKFB4, PITPNA,
DGCR6L, SLC41A1, PHPT1, POLDIP3, INPP5A, EPHB4, NDUFV1, NEK6, BDH1, DBNL, DNAJA4, MRPS27, UBE3C, PRKAR2B, RUVBL2, CERCAM, CABLES2, CCNB1, DGKA, PPP6R2, SLC25A1, CCT7, DTNB, NOP56, CCDC77,
AURKA, PPP2R5D, FIRRM, GRK2, POLA2, BCR, WDR54, TTLL1, AGBL5, AP1B1, CAMK2B, MCM3, PRKCZ, C1orf35, RGS14, MCM8, CDYL, FLOT2, ASL, PRKD2, THOP1, ZNF473, DNAJA3, MOB2, SUFU,
CNTNAP5, SLC25A15, MYRF, RPL28, DLG5, MRPL12, RGS9BP, PSRC1, PWP2, PCYOX1L, ANKMY1, DTYMK, NUP93, WDR6, MFN2, FGFR4, MYORG, SLC25A44, MTHFD1L, WDTC1, RPLP0, PEF1, WDR62, ANKRD6, GAMT,
FARP2, MTG1, THOC5, ZNF133, CEP192, IPO4, CENPT, KIF4A, SART1, TMEM9, SUPT5H, RTL8C, POLR3H, LPCAT3, NT5DC2, NKD1, DENND3, PHLDB3, PTTG1, ANKS6, SPIDR, NADK, PCYT2, ARHGEF11, ADPRS,
HADH, BCKDK, UQCRC1, SF3B5, ITGA5, CYGB, ZP3, NECAB2, DHX57, ABCF2, UBXN11, ADA, RPTOR, JPT1, RMND5B, BIRC5, B4GALNT3, UBE2C, RBM23, FAM81A, TRIP13, CLSPN, C19orf53, TMEM74B, SMARCB1,
TPRA1, HMGB2, CYFIP2, MATN2, CSNK2B, PDXK, TRAPPC1, PRPF8, RIMS3, NTMT2, CDCA7L, PDIA4, RABEP2, RALGAPA2, PACSIN2, CSRP1, TOP2A, RPL18A, TOMM40, SHMT1, UBE2O, TSSK3, PRPF4, PIK3R2, FSTL1,
SYMPK, MAP3K6, NF2, SEPTIN6, PLD4, SKIC2, PALD1, EDA2R, MRPS5, CCNF, NOLC1, ZBTB17, HTRA1, ACOT7, COL6A5, STIL, KIF15, FBXO31, TMEM106C, SPOUT1, ANKLE2, SEPHS1, TEX264, CLDN22, PPIB,
CEP164, PRC1, EPB41L1, TTYH2, NCAPH2, ATRIP, DPCD, SF3B2, ZBTB48, KCTD2, POLR2J, TOP3B, SORT1, RPN1, GID8, POLR1E, PKN1, LAMTOR4, KDM1A, CLCN7, TIMM13, TECTA, POLR1A, ARFGAP2, IFT43,
DCTN1, DENND1A, DBF4B, PAF1, KLHDC4, SPAG5, RPS5, TOMM34, CKS1B, PDPR, NAV2, CEP131, CDC25B, ZFYVE19, PPP1CA, BMP8B, RAPGEFL1, HSPA12A, ITM2C, POC1A, TRRAP, AURKAIP1, ZWINT, DUSP9, ATG4B,
B3GALT6, SAP30BP, DEF6, NCAPD3, GTF3C1, EHMT1, CA12, PITRM1, TRMU, HSPB1, CAPZB, RPSA, PPP2R1A, PPRC1, MSI1, DNPEP, CAMKK2, RAD51, USP22, MARK2, CHERP, CLUH, BCL2L12, ODF2, GNAI2,
BACE2, NUP98, PHAF1, FKBP4, TMUB2, GATB, FKBPL, DROSHA, CHMP7, ADD2, DHRS7B, HP1BP3, NCAPH, ACAA1, EVI5L, NUP188, MAPK11, INCENP, IFI27L1, CUEDC2, AK1, TTPAL, BRD8, BUB1, PPM1G,
TBC1D1, ESPL1, PI4KB, CMTR1, PPP2R2D, MSRB1, SEPTIN3, TRAIP, KNTC1, TRAPPC9, SLC23A1, KIF20A, DAXX, MKI67, ABCF1, RBM19, MYL9, TSPAN17, SMC1A, DNMT3B, NECTIN2, CENPF, DDX19A, TRAF5, MAP3K4,
NANS, MAD2L2, HDGFL2, PHF20, MCRS1, AIF1L, NOB1, KLHDC9, LYPLA2, DUSP15, NOMO1, ZNF777, STEAP3, SUSD6, CGB7, MYG1, SIPA1L3, SMAP2, RNPEP, SACK1H, KIAA1549, GNAZ, NISCH, VILL, HPSE,
TACC1, KIF23, CD81, NUBP2, GEMIN5, PACSIN1, ADAM15, TOR2A, SCAMP2, SLC38A12, CIAO1, CCNB2, ERAL1, JUP, TRAPPC6A, TNRC18, RIMS4, GTF3C5, TPX2, ACOD1, AOC2, POLK, HRAS, GCN1, STK25,
PLCB3, STK39, SEMA4F, KMT2B, PARVB, LYNX1, GEMIN4, HMBS, DOLPP1, PLAC9, LMO7, AGTRAP, CARD8, ILF3, APBB1, KIF2C, ISY1-RAB43, LMNB2, BSCL2, CHMP1A, GOLT1A, MYO9B, GMPPA, BRD3OS, SLC37A4,
MAPK3, DTD1, CDK5, NRBP1, KIF1A, ZBTB5, STX18, LSG1, ARMC7, EARS2, PQBP1, LRIG3, CWC25, RNF157, TBC1D2B, RRBP1, QARS1, SARS1, RFC5, MYBBP1A, ARPC1A, AAR2, SUGP2, RUVBL1, LRPAP1,
CCDC51, CCDC163, CEP128, PUF60, NAPSA, GJB5, TEDC2, ADGRB2, ARF1, BRD9, CDC6, LPIN2, SIMC1, NUDT5, RNF26, LAS1L, PPP5C, TCF25, IMPDH2, XPO5, TSC22D4, P3H1, DPYSL5, SEC16A, TRIM7,
WDR1, RASSF2, SUGP1, NCAPD2, SENP3, PI4KA, TALDO1, PCK2, NPC1, RER1, PRKDC, CNOT3, NCDN, STOML2, DNAJC11, NOP16, HROB, XAB2, EIF6, ARIH2, PLEKHO2, CFH, CCDC3, UBE2S, MDH2,
RAB5C, CCM2, NR1H3, UBAP1L, NSUN2, PWWP3A, ASCC2, CCDC69, CALR, MICALL1, C1QL1, GALE, MAPK7, TUBB4B, FGFR3, EFR3B, ATP6V1F, HTR6, NPC2, GSTM4, FANCE, PREB, TNFAIP8L2-SCNM1, TROAP, SNN,
LCAT, METTL17, MAPKAP1, ANKRD11, MPP3, AURKB, NUSAP1, DUS3L, AP3M2, SERHL2, ABCF3, CYP2S1, SPATS2, ZNF331, TSC2, CCS, DGKQ, MRPL30, CCDC167, PFKL, BMP1, PDCD11, PRKCA, RANGAP1, C1QBP,
PMM1, NMRAL1, ARFIP2, MED25, DMAP1, FANCI, NFRKB, STX10, PLXNB2, TP53I13, CENPM, CCDC150, GNG4, PACS2, LRRC56, CXXC5, DUS1L, ARHGAP19, CDCA2, SSRP1, RPL4, RRP7A, TIMM22, CLN6, ADAMTS14,
SNU13, GALNT10, EEF1G, DHRS11, RGS3, WBP11, IDH3B, SIK3, NME6, CENPP, PLXNB3, ETFB, FBF1, KIF13B, RRP1B, SLC2A1, SAE1, EIF4ENIF1, BAIAP2L1, CASP9, CDC45, TXLNA, GRK6, GIT2, TXN2,
IQGAP3, HJURP, TACC3, STAB1, TADA3, SNRNP200, KNSTRN, MVB12B, MTMR14, HSD17B10, MMP2, HMG20B, RFWD3, CDK5RAP2, DALRD3, ERCC3, NECAP2, SDHB, AACS, SND1, SIN3B, ZNF346, FANCD2, SUV39H1, HGFAC,
SGO1, HIP1, MCAT, SIRT2, CDCA4, POLR3A, AAAS, KIAA0930, DHX8, SCARA3, PMPCA, DUS2, SLC39A14, TUBA1C, CHAF1A, SEMA4D, TNFSF12, TBC1D13, ZNF574, GRB2, RPL3, MSTO1

Set: GSE165548 2 V 5 GEMCITABINE HUMAN
Study: GSE165548
